Gene set: BRD-K43170571
Species: Homo sapiens
Database: Harmonizome dataset LINCS L1000 CMAP Chemical Perturbation Consensus Signatures
Set type: small molecule perturbation
Association: gene-small molecule associations by differential expression of gene following small molecule perturbation
Measurement: gene expression by L1000 assay

Increased expression (279):
PPP1R13B, HMMR, BUB1, CDC25B, CEP55, CBR3, PLSCR3, KIF11, PLK1, KIF20A, ASPM, AURKA, MARK3, CANT1, IDE, KIF23, PRKCH, KPNA2, RNASEH2A, CENPA, DEPDC1, NKX2-1, NDC80, OVOL2, PBK,
CKAP2, DLGAP5, CACNA2D2, TPBG, REXO5, ZNF710, EPHA4, F2R, TPX2, TK1, SCG5, UBE2C, GTSE1, HJURP, IRX5, CDKN3, RASSF9, SPC25, KLRK1, CDC25C, ZC3H14, CDCA8, KLRC3, ELF5, CIT,
CDC20, CCL15, NCAPH, FKBPL, CNR1, CDR2L, CD8A, DRD2, KATNA1, CD6, RHOC, NOD1, DHRS3, KIF18A, KIF22, LALBA, UBE2S, MICU1, SLC5A2, ENTREP3, DHX32, TTK, BIRC5, CBLC, LLGL2,
RNF17, NCAPG, MKI67, KIF14, ID4, AMMECR1, LZTS3, ESPL1, PTPN4, MYBL1, CDK3, KLK5, KLRG1, KIF15, H2BC9, RPS6KA2, TACC3, TAB2, GNLY, CENPE, RECK, FIRRM, TROAP, IFNG, MLLT11,
PIK3IP1, FST, SLC12A2, TP53I3, DAPK2, ERCC1, LDOC1, NEK2, PTTG1, GUCY1B2, MLLT3, PRR14, SPAG5, ECI2, AGR2, PTPN21, ELAPOR1, CDCA3, KIF17, MISP, CSRNP2, YKT6, ST3GAL5, MELK, CENPF,
BMP6, KDM3A, S100A6, SIGLEC8, RTL8A, TWSG1, EFCAB11, ATRN, TBCD, FAHD2A, ARAP2, CSRNP3, KIF4A, KLRD1, PIMREG, CPS1, CCNB2, GZMK, PDCD4, APOBEC3B, WDR70, FAM32A, KIF20B, TLR7, LBH,
PSRC1, CXCL11, PIH1D1, DRD1, FBLN5, NR3C1, FAM149B1, SERPINB6, NXT2, FOXL2, PKNOX1, ELP4, CKS2, ZWILCH, IL12RB1, ZBTB38, MNAT1, TUFT1, SERPINB7, CINP, SNRPA, MAST4, POU6F2, CENPI, DCTN3,
CEP70, GLI2, NOS3, PCDH12, FGF5, COTL1, CALB1, ODC1, TLL2, TCIM, ZXDB, STMN1, STAT4, AURKB, PDCD1LG2, IP6K2, CRABP2, PTOV1, PRSS16, UROS, MAP9, ROPN1B, KIR3DL1, CABYR, NKG7,
NEIL3, SPDL1, LAMP5, DOP1B, EPAS1, NFIB, NDRG1, COMMD4, ATOSB, CCN6, TRO, GZMH, ZNF41, NUP85, PCDH17, MRPS16, NIPAL3, PHEX, TACR1, ETHE1, SOD1, BORA, ACE, C3orf36, IRF6,
PRKCQ, NRGN, GBA1LP, SMPD3, GPC5, NSMCE4A, ITGB6, PCDHA3, CSN3, XCL1, PRKACB, RACGAP1, CLTA, SORBS3, IL37, PARP8, TAF1, ITPRID2, CHD3, GGTLC1, POLQ, PDGFB, RFXANK, LINC00652, PLCB4,
UNC13B, TBC1D12, NLRP1, TRIP13, ATP5IF1, HTR2C, CTPS2, ADAM5, STON1, TEK, CTSW, PTPRB, PTPRN2, ZNF444, DNAJC8, ATP2C2, MAPKAPK2, KLF3, GASK1B, DDX60, FCGRT, PXMP4, EML1, ADGRL4, ADISSP,
APLP2, HSD17B11, FZD3, EIF3D

Decreased expression (253):
SPP1, SFXN1, THAP11, CAPN1, ENOPH1, GRSF1, PTCD1, UBIAD1, ECHDC3, RRAD, DNAJA3, C9orf78, SLC16A7, TMPRSS11E, SV2B, MGAM, SPAG4, STRN3, FGFR1, NAMPT, PGAM1, ERAP1, ATP6V1D, URB2, MTPAP,
DNMT3B, SUCLA2, AUH, NDUFA5, RTF1, LIN7C, RARRES2, ARFGEF2, SOD2, NMRK2, SBNO1, MADCAM1, KDSR, USP8, PPFIA2, RALGDS, PKD2, BEND5, NARS1, TEKT2, WAC, MMP12, PNLIPRP1, TACC1, ZBTB18,
TPT1, RCL1, GNA12, PLEKHA5, EFCAB6, ALG12, CNPPD1, NUFIP1, CHPT1, TNFRSF14, DLD, TIMM17A, SERBP1, SPTLC1, ASPN, GAS2, AGT, CEP43, ISCU, CD74, TMED7, EFR3A, TTC9, PTDSS2, SERINC5,
TYW1, DHDDS, MPHOSPH8, WDR3, MOCS1, MEFV, MDM2, CLINT1, CRNN, ADSS2, MLYCD, CYP11A1, FBXL5, RAB17, HIBCH, SLCO4A1, DNAAF8, PLCL1, YTHDF2, OR7C1, KRT76, GRK3, CAPZA1, WASHC4, FAM110B,
HYDIN, PAPPA2, ZNF423, SLC25A30, CCDC198, FXYD2, DDX18, MMACHC, FBXO2, SPOP, TCFL5, PPP3R1, CYP11B1, BMP2K, PPIF, UNG, MAN2A1, LRRC61, DDB1, NDUFS1, PSMD7, ODR4, SH2D3C, CASQ1, CCT8L2,
SNCAIP, SDF4, DPH2, FBLN1, OGFOD1, RRAGD, POLE3, TPPP3, DIMT1, CPT2, CCDC69, FLVCR2, COL21A1, RBM4, REPIN1, NUDT3, BRD3, MIR600HG, PAK2, MTMR9, BBS1, ASPA, PRM1, CCDC81, CD82,
CASD1, PRPF4, PARK7, PDIA2, IDS, VPS11, EEF1A2, SDHD, ASB13, TTPA, SEPHS1, CDK9, TERF2, DECR2, SEMA6A, LCMT2, UBA5, METTL1, S100A8, SNAP91, DEAF1, CLCN6, NECAP1, TMCC2, DUSP26,
CER1, AP1AR, B4GALT6, LMOD1, FBXW11, TERF1, ITM2B, GMCL1, MMP24, CENPBD2P, TBR1, GDF2, EIF3J, URB1, TMPRSS11D, PRDM14, AKAP11, DPT, TAT, MAK, DNAAF1, IRF4, ATP6V0A4, OPRK1, SOCS1,
CLXN, ZNF500, ANKRD46, ADAM22, SAA4, TCL1B, TMEM151B, ZNF292, MRPL34, ZNF202, SART3, SELENOP, DLGAP1, SKI, GAPVD1, RNF125, TTTY15, DDX19A, TPPP, RNF11, TRRAP, PAFAH1B2, DDX21, GRAMD4, PACRG,
FAM3C, TMEM208, ST20, DNAI7, ACADM, PRR7, FOXP3, SRRM2, FGF4, ARPP19, KRT4, SLC2A1, KRT13, SH2B2, CYP26A1, ITIH5, SPEF1, R3HDM4, NRN1, CTBS, SEPTIN4, DNAJA2, TOMM20, RHCG, LINC00474,
CD9, RIBC2, PIM2
